Set: procaine-1796
Species: Homo sapiens
Database: Harmonizome dataset CMAP Signatures of Differentially Expressed Genes for Small Molecules
Set type: small molecule perturbation
Association: gene-small molecule associations by differential expression of gene following small molecule perturbation
Measurement: gene expression by microarray

Increased expression (100):
- WWC2 (WW and C2 domain containing 2)
- CSNK1G1 (casein kinase 1 gamma 1)
- LRRK1 (leucine rich repeat kinase 1)
- MFGE8 (milk fat globule EGF and factor V/VIII domain containing)
- NOS1 (nitric oxide synthase 1)
- PLPPR4 (phospholipid phosphatase related 4)
- MCM3AP (minichromosome maintenance complex component 3 associated protein)
- LRRC37A3 (leucine rich repeat containing 37 member A3)
- GALK2 (galactokinase 2)
- HOXB9 (homeobox B9)
- EHF (ETS homologous factor)
- DBT (dihydrolipoamide branched chain transacylase E2)
- GUSBP3 (GUSB pseudogene 3)
- TDRD3 (tudor domain containing 3)
- LPIN2 (lipin 2)
- RPL35A (ribosomal protein L35a)
- NYNRIN (NYN domain and retroviral integrase containing)
- MBTPS2 (membrane bound transcription factor peptidase, site 2)
- PLXND1 (plexin D1)
- PCDH1 (protocadherin 1)
- RERE (arginine-glutamic acid dipeptide repeats)
- ING1 (inhibitor of growth family member 1)
- ANXA10 (annexin A10)
- PDE4DIP (phosphodiesterase 4D interacting protein)
- RUNX1 (RUNX family transcription factor 1)
- RNGTT (RNA guanylyltransferase and 5'-phosphatase)
- TAB2 (TGF-beta activated kinase 1 (MAP3K7) binding protein 2)
- METTL3 (methyltransferase 3, N6-adenosine-methyltransferase complex catalytic subunit)
- ATAD2B (ATPase family AAA domain containing 2B)
- GADD45B (growth arrest and DNA damage inducible beta)
- SMC1A (structural maintenance of chromosomes 1A)
- FUT6 (fucosyltransferase 6)
- ZNF286A (zinc finger protein 286A)
- AP2S1 (adaptor related protein complex 2 subunit sigma 1)
- PIP5K1A (phosphatidylinositol-4-phosphate 5-kinase type 1 alpha)
- UTRN (utrophin)
- TNFRSF25 (TNF receptor superfamily member 25)
- TCF3 (transcription factor 3)
- GJC1 (gap junction protein gamma 1)
- ALDH3B1 (aldehyde dehydrogenase 3 family member B1)
- PRKAA2 (protein kinase AMP-activated catalytic subunit alpha 2)
- NCKIPSD (NCK interacting protein with SH3 domain)
- PKNOX1 (PBX/knotted 1 homeobox 1)
- XRCC4 (X-ray repair cross complementing 4)
- KDM4C (lysine demethylase 4C)
- PADI1 (peptidyl arginine deiminase 1)
- IL11 (interleukin 11)
- TTBK2 (tau tubulin kinase 2)
- CWC25 (CWC25 spliceosome associated protein)
- BBC3 (BCL2 binding component 3)
- ZFTRAF1 (zinc finger TRAF-type and ring finger containing 1)
- MKS1 (MKS transition zone complex subunit 1)
- ELOVL6 (ELOVL fatty acid elongase 6)
- SNAPC3 (small nuclear RNA activating complex polypeptide 3)
- RNF5 (ring finger protein 5)
- PLEKHO1 (pleckstrin homology domain containing O1)
- DNAJB4 (DnaJ heat shock protein family (Hsp40) member B4)
- LRP1 (LDL receptor related protein 1)
- TFAP4 (transcription factor AP-4)
- NOP16 (NOP16 nucleolar protein)
- TFAM (transcription factor A, mitochondrial)
- ZBTB22 (zinc finger and BTB domain containing 22)
- ELSPBP1 (epididymal sperm binding protein 1)
- PLCD1 (phospholipase C delta 1)
- TUBA3C (tubulin alpha 3c)
- AKAP13 (A-kinase anchoring protein 13)
- AP1S1 (adaptor related protein complex 1 subunit sigma 1)
- PIK3R1 (phosphoinositide-3-kinase regulatory subunit 1)
- G3BP1 (G3BP stress granule assembly factor 1)
- MAP2K3 (mitogen-activated protein kinase kinase 3)
- CHRNB3 (cholinergic receptor nicotinic beta 3 subunit)
- KHSRP (KH-type splicing regulatory protein)
- TEX261 (testis expressed 261)
- SPTLC2 (serine palmitoyltransferase long chain base subunit 2)
- ZNF358 (zinc finger protein 358)
- DUSP7 (dual specificity phosphatase 7)
- CDIP1 (cell death inducing p53 target 1)
- GRK6 (G protein-coupled receptor kinase 6)
- CDK17 (cyclin dependent kinase 17)
- ZNF552 (zinc finger protein 552)
- CCNA1 (cyclin A1)
- TAF6L (TATA-box binding protein associated factor 6 like)
- SLC30A5 (solute carrier family 30 member 5)
- TAF1 (TATA-box binding protein associated factor 1)
- UNC5B (unc-5 netrin receptor B)
- URB1 (URB1 ribosome biogenesis factor)
- RAB3A (RAB3A, member RAS oncogene family)
- AKAP17A (A-kinase anchoring protein 17A)
- GNAS (GNAS complex locus)
- PEX11A (peroxisomal biogenesis factor 11 alpha)
- CHST8 (carbohydrate sulfotransferase 8)
- TMPRSS15 (transmembrane serine protease 15)
- COL6A1 (collagen type VI alpha 1 chain)
- EXD3 (exonuclease 3'-5' domain containing 3)
- ZFYVE9 (zinc finger FYVE-type containing 9)
- UPF3A (UPF3A regulator of nonsense mediated mRNA decay)
- GSDMB (gasdermin B)
- MTAP (methylthioadenosine phosphorylase)
- DPF3 (double PHD fingers 3)
- DCAF11 (DDB1 and CUL4 associated factor 11)

Decreased expression (99):
- ACOX2 (acyl-CoA oxidase 2)
- ACTG2 (actin gamma 2, smooth muscle)
- ACTR3B (actin related protein 3B)
- ADCY6 (adenylate cyclase 6)
- ANKRD13C-DT (ANKRD13C divergent transcript)
- ANKRD40 (ankyrin repeat domain 40)
- AUH (AU RNA binding methylglutaconyl-CoA hydratase)
- BANK1 (B cell scaffold protein with ankyrin repeats 1)
- BCAS3 (BCAS3 microtubule associated cell migration factor)
- CCNJ (cyclin J)
- CDIPT (CDP-diacylglycerol--inositol 3-phosphatidyltransferase)
- CHAC1 (ChaC glutathione specific gamma-glutamylcyclotransferase 1)
- CHKB (choline kinase beta)
- CNNM4 (cyclin and CBS domain divalent metal cation transport mediator 4)
- CPEB1 (cytoplasmic polyadenylation element binding protein 1)
- DBR1 (debranching RNA lariats 1)
- DDX31 (DEAD-box helicase 31)
- DDX60 (DExD/H-box helicase 60)
- DHRS11 (dehydrogenase/reductase 11)
- DMBT1 (deleted in malignant brain tumors 1)
- DNAL4 (dynein axonemal light chain 4)
- DNASE1L1 (deoxyribonuclease 1 like 1)
- DOCK1 (dedicator of cytokinesis 1)
- EEF2KMT (eukaryotic elongation factor 2 lysine methyltransferase)
- EFNA3 (ephrin A3)
- ERAP2 (endoplasmic reticulum aminopeptidase 2)
- FA2H (fatty acid 2-hydroxylase)
- FBXL6 (F-box and leucine rich repeat protein 6)
- FGGY (FGGY carbohydrate kinase domain containing)
- FKBP8 (FKBP prolyl isomerase 8)
- FKBPL (FKBP prolyl isomerase like)
- FOXJ2 (forkhead box J2)
- GATC (glutamyl-tRNA amidotransferase subunit C)
- GLT8D2 (glycosyltransferase 8 domain containing 2)
- GRWD1 (glutamate rich WD repeat containing 1)
- GTPBP2 (GTP binding protein 2)
- HDAC7 (histone deacetylase 7)
- HLX (H2.0 like homeobox)
- IL18 (interleukin 18)
- IL32 (interleukin 32)
- KIZ (kizuna centrosomal protein)
- KLHL3 (kelch like family member 3)
- KRT15 (keratin 15)
- KRT8P12 (keratin 8 pseudogene 12)
- L2HGDH (L-2-hydroxyglutarate dehydrogenase)
- LIAS (lipoic acid synthetase)
- LUC7L (LUC7 like)
- LY6E (lymphocyte antigen 6 family member E)
- MAP3K20 (mitogen-activated protein kinase kinase kinase 20)
- MCM10 (minichromosome maintenance 10 replication initiation factor)
- MCUB (mitochondrial calcium uniporter dominant negative subunit beta)
- METTL8 (methyltransferase 8, tRNA N3-cytidine)
- MTMR11 (myotubularin related protein 11)
- MUM1
- NRTN (neurturin)
- NT5DC3 (5'-nucleotidase domain containing 3)
- NUBP2 (NUBP iron-sulfur cluster assembly factor 2, cytosolic)
- PCYT2 (phosphate cytidylyltransferase 2, ethanolamine)
- PIM2 (Pim-2 proto-oncogene, serine/threonine kinase)
- PLD3 (phospholipase D family member 3)
- PLSCR4 (phospholipid scramblase 4)
- POLH (DNA polymerase eta)
- PPCS (phosphopantothenoylcysteine synthetase)
- PPDPF (pancreatic progenitor cell differentiation and proliferation factor)
- PTBP2 (polypyrimidine tract binding protein 2)
- PTK6 (protein tyrosine kinase 6)
- RAD54L2 (RAD54 like 2)
- RBL1 (RB transcriptional corepressor like 1)
- RMND1 (required for meiotic nuclear division 1 homolog)
- RNF19B (ring finger protein 19B)
- RUSC2 (RUN and SH3 domain containing 2)
- SECTM1 (secreted and transmembrane 1)
- SHPK (sedoheptulokinase)
- SLC29A2 (solute carrier family 29 member 2)
- SLC35C1 (solute carrier family 35 member C1)
- SLC38A12 (solute carrier family 38 member 12)
- SMARCD3 (SWI/SNF related BAF chromatin remodeling complex subunit D3)
- SOWAHC (sosondowah ankyrin repeat domain family member C)
- SREBF1 (sterol regulatory element binding transcription factor 1)
- STAU2 (staufen double-stranded RNA binding protein 2)
- TICAM1 (TIR domain containing adaptor molecule 1)
- TMCC2 (transmembrane and coiled-coil domain family 2)
- TPST2 (tyrosylprotein sulfotransferase 2)
- TRAF6 (TNF receptor associated factor 6)
- TSC22D4 (TSC22 domain family member 4)
- TSKU (tsukushi, small leucine rich proteoglycan)
- TSPAN12 (tetraspanin 12)
- TUBG2 (tubulin gamma 2)
- USB1 (U6 snRNA biogenesis phosphodiesterase 1)
- USP18 (ubiquitin specific peptidase 18)
- VCPIP1 (valosin containing protein interacting protein 1)
- VPS37C (VPS37C subunit of ESCRT-I)
- WDR18 (WD repeat domain 18)
- ZBTB10 (zinc finger and BTB domain containing 10)
- ZMAT5 (zinc finger matrin-type 5)
- ZNF134 (zinc finger protein 134)
- ZNF32 (zinc finger protein 32)
- ZNF324 (zinc finger protein 324)
- ZW10 (zw10 kinetochore protein)
